CPCCOEt
Homo sapiens, Enrichr library LINCS L1000 Chem Pert Consensus Sigs

Set type: genes differentially expressed after treatment with a drug or compound
Resource: https://maayanlab.cloud/sigcom-lincs/#/Download

Up-regulated or higher (244):
CPOX, PSIP1, PDE2A, FKBP1A, GIMAP6, MATN2, MACF1, RNF144A, ITGAE, SPOP, IL17RB, SLC20A1, PNMA8A, PLCB1, TIMM9, HOPX, ARF3, AKR7A2, PEG10, CCN1, RRS1, SCN3A, ORC1, COTL1, CTSA,
PMEL, MT1H, DHRS11, IGF2BP3, CHST11, CYTL1, ZDHHC6, MAGEA3, RFNG, TFEC, PLTP, CCL5, DMD, DET1, ADAMDEC1, LRP4, SLC6A8, GOLM1, BAALC, CNN3, GCG, RGS20, MT1F, PLD3, EPS8,
CKB, WWTR1, ATP6V0E2, ACSF2, VCL, NETO2, F2RL1, PRAME, MXRA7, EGR1, PLGRKT, PRKCA, SMAD3, MTUS1, MAOB, APOD, LMNA, KCNMB1, OAT, NOS3, TMEM158, TLE1, EPCAM, TSPAN7, CPM,
SMARCD2, TRPV2, ZNF589, SPRY1, MMP12, MTMR11, BLM, NDP, PAEP, PRSS3, NFIB, VDAC1, POLG2, CHN2, TRIM9, LMO4, CAPN2, LGALS3, MT1E, MEIS1, SCRG1, ARRB2, CD9, ITK, XPNPEP1,
EXT2, TOP1, LIMS1, FEZ1, AKAP7, PHLDA2, ZFP36L2, CLEC11A, LGALS2, LARS2, CNN1, FAR2, PITPNC1, FZD6, MYO10, RNF19B, GPM6B, GGA1, DCT, MT1G, GANAB, PLAU, GEM, EDN3, ADORA2B,
ITGA3, STK38L, RAMP1, ARHGAP29, CXCL13, PANK2, CAMK2N1, CDH1, MPP1, BCL2L1, PNMA1, EGR3, STX12, SINHCAF, LY75, PACSIN2, DENND1A, CDC42EP3, WT1, COL9A3, RPS6KA5, SMURF2, GAS7, HILPDA, PTGER2,
ITPKB, SOBP, CADM1, SHROOM2, MLANA, NRIP1, LMO2, RMND1, PLA2G2A, BCR, ARHGDIB, TNFSF4, CALM3, CASP10, TBC1D16, SI, ADGRE5, PPT1, CDKN2C, WEE1, PYGB, PNLIPRP2, MAGEA12, KCNN4, SFRP1,
TAGLN2, CHP1, TYR, COBL, TES, PRELID3B, ACTG2, SLC3A1, IL1RAP, NFE2L3, MAGEA6, MITF, PMP22, GPR171, DGKZ, MXI1, CD96, SLC25A24, TOX, MYB, PROM1, HPGD, SIDT2, PHLDA1, PCK1,
SLC26A2, TGFB1I1, MEIS2, TSC22D1, MYBL1, RHOBTB3, HUWE1, TMX4, CD200, MSLN, OGFOD3, MIA, EXOSC4, NCALD, LDHB, SDC4, CLDN4, APLP2, PDE8B, COL15A1, LGALS3BP, YES1, AOC1, RTCA, HSD11B2,
B4GALT5, GRIA2, ARHGEF3, PTGER4, ADCY1, PIK3CA, SLC26A3, HEPH, GNAS, ANKRD28, FUCA1, CLDN7, NACC2, SRPX, SOX10, PLCE1, A2M, CD93, GNPTAB

Down-regulated or lower (246):
NR1D2 ASS1 AKR1C2 DOK5 NMRK1 CSTA PTPN13 ABCB6 FOXF2 LOX C4BPA MMADHC SDC1 TMEM243 SLPI MGAM SRC POPDC3 PIP HSD11B1 CDKN1A KRT17 MMP3 NFATC3 APBB2
LIMCH1 FGF13 ATP10D GCLM CASP2 YPEL5 SYNGR3 HP MNDA IL6ST ANXA10 COMP KCNJ15 PIH1D1 TXNDC9 ALDH3B2 PPP1R3C CCN5 FPR1 CX3CR1 EMP2 TP63 PERP LTF CLCA2
HSPA5 KCNS3 CRYAB RARRES2 HTRA1 GRN TPBG NEFH MAGED2 IDI1 HLA-DQA1 ORM1 AKR1B1 CA2 PFDN4 IFITM2 LBH WDTC1 ATP8B1 IFRD2 S100A7 LY96 NAMPT KRT14 RBP1
LAMP3 CEACAM6 KIF1A DKK3 ALOX5 LCN2 GSTT1 KRT16 UBL5 SELENOP ISOC1 OLFM1 CTSZ SAR1A MYBPC2 CFB TBC1D9 PDZK1IP1 LEPR TNFAIP6 COBLL1 FBLN2 CFD SPRR3 FIS1
RPS4Y1 AKR1C3 KRT5 CACNA2D2 CLEC2B ALDH3A1 TTN NKX3-1 HSPA8 ERP29 TNNC1 ROBO1 SULF1 CNPY3 ALCAM AUTS2 CKS2 NNMT S100A12 ALDH1L1 LYZ DKK1 SQSTM1 IGFBP6 AGTR1
S100A8 GPX1 S100A9 KRT6A LTB KRT13 FDFT1 SPRR1B RPA3 LBP RYR1 S100A2 SPOCK2 SERPINB3 HBB POLR2I ACAT2 YME1L1 IGFBP2 ACTA1 GAS6 SC5D CAP2 MAP1B PI3
CHI3L1 XBP1 SPINK5 MAPT TCN1 COXFA4L2 HOXC10 PBX3 CSF3R ITGBL1 RCAN2 SLC7A11 SCGB2A2 DMBT1 BLNK CHST15 CXCL8 CLU FST CALML3 AZGP1 TMEM47 IFIT1 SLC2A10 CYB5A
LRRC15 SLC16A2 ARMCX2 S100P SETBP1 SRPRB CYP51A1 ME1 CPA3 TF DSE IFNGR1 THBS2 BCAS1 SPRR1A CLTB THY1 FADS1 IFI30 TRIM22 TUBA4A UBQLN2 G0S2 SQLE SKAP2
SERPINB4 FLRT3 HMOX1 TLR4 IFITM3 CEMIP CDH11 AKR1C1 MSMO1 PTGES UST RET SPRR2B AQP3 NDNF TMEM45A DBI KYNU TRIM29 GLUL EIF1AY REEP1 UGCG HOXC6 PAK1
PDE4DIP AOX1 C4BPB SCD DNAJB9 INHBA COX7A1 AK1 DHCR7 RBM34 HMGCS1 WNT5A DHCR24 KRT6B HSD17B7 SLC25A14 STK26 STC1 PENK DDIT3 GABRE
